Organism: Homo sapiens
Source: Harmonizome dataset Tahoe Therapeutics Tahoe 100M Perturbation Atlas
Set type: drug perturbation
Association: gene-drug perturbation associations by differential expression of gene following drug perturbation
Measurement: gene expression by RNA-seq

Increased expression (100):
ATP1B1, ANXA2, PGK1, EREG, TXNIP, EZR, GPRC5A, CD55, EPS8, PPP2R2A, PTMA, PPARG, RAP1B, EMP1, RNF145, PHLDA1, DDIT4, TMSB10, GRIN2B, WDR45B, BAIAP2L1, GDF15, GARS1, WAC, GLS2,
MXD1, UBA6, RAB6A, P4HA1, YWHAZ, LOC112694756, RBPJ, VCL, BCAT1, SEC31A, GRB10, FAM13A, SREBF2, PITPNC1, S100A6, ANXA1, FNBP1L, KDM6A, NCOR1, TPM4, RAB1A, SLMAP, LAMA4, STRN3, NUP58,
RCOR1, RAB3GAP1, SLC2A1, KMT2E, GREB1L, USP3, FOS, SERPINB1, BZW1, ERRFI1, IER3, PLAUR, CALB1, LRRC1, FERMT1, UBE2R2, GADD45A, ITGA6, CNOT2, BACE2, FLNB, JUN, NPSR1, GPBP1, MMAB,
ITPRID2, KRT8, RALGPS2, BIRC6, MYH14, IGFL2, NUPR1, LGALS3, CEACAM5, BHLHE40, FDPS, MGAT5, MATR3, LRRFIP1, TMEM41B, UBC, PTPN12, CD9, SEC23A, LIPH, PABPC1, HILPDA, SEMA3B, KDM3A, FHIP1A

Decreased expression (100):
HSP90B1, SLC12A2, CEMIP, RPS2, GMDS, RPS6, GPHN, CADPS, GAPDH, HSP90AA1, ARL15, DSPP, CD44, ANK3, GOLGB1, NEBL, TNS4, PDIA4, TGFBR2, RPLP1, RPL9, NAALADL2, RPL26, TMTC2, FHIT,
CEMIP2, PRELID2, CALR, PDE4D, CALM1, ATXN1, EIF4G3, ARHGAP26, EIF4G2, DSG2, ARB2A, PDZD8, FAF1, MBD5, RPL19, RNF43, VPS13B, AGAP1, IMMP2L, ANKRD12, LRBA, CENPF, FBXL17, NR4A2, SEL1L,
DNAJC5, PACSIN2, RPS8, NPM1, SSR1, PTPRG, ITPR2, ZBTB20, SNTB1, RPL17-C18orf32, RPL12, NRXN3, PCDHB16, FOXP1, HSPA8, AKAP9, CPT1A, RPL7, ATRX, RPS12, RPLP2, PTEN, RPS27A, USP47, VEGFA,
RPL3, SMYD3, ASPH, MAGI3, CDH17, KDM7A, FNDC3B, VDR, ZNRF3, SIPA1L1, STAU2, BCAS3, PIGR, CDC42BPA, ADGRV1, TUBB4B, RALGAPA1, TRIM2, SHB, NCOA7, RPL37A, RAD51B, MUC13, LCOR, TBC1D5

Gene set: Oxaprozin_LS 180
Oxaprozin perturbation in LS 180 cell line (Tahoe Therapeutics)
